Organism: Homo sapiens
Source: Harmonizome dataset LINCS L1000 CMAP Signatures of Differentially Expressed Genes for Small Molecules
Set type: small molecule perturbation
Association: gene-small molecule associations by differential expression of gene following small molecule perturbation
Measurement: gene expression by L1000 assay

Increased expression (47):
- ADAMTS1 (ADAM metallopeptidase with thrombospondin type 1 motif 1)
- MFAP3L (microfibril associated protein 3 like)
- CST3 (cystatin C)
- SKAP2 (src kinase associated phosphoprotein 2)
- PPARG (peroxisome proliferator activated receptor gamma)
- ENAH (ENAH actin regulator)
- TGFBR3 (transforming growth factor beta receptor 3)
- MYH11 (myosin heavy chain 11)
- SSPN (sarcospan)
- CNN1 (calponin 1)
- PIK3IP1 (phosphoinositide-3-kinase interacting protein 1)
- TMEM255A (transmembrane protein 255A)
- KRT6B (keratin 6B)
- CDKN1B (cyclin dependent kinase inhibitor 1B)
- AKAP12 (A-kinase anchoring protein 12)
- DARS1 (aspartyl-tRNA synthetase 1)
- TBX3 (T-box transcription factor 3)
- TPM2 (tropomyosin 2)
- NFIB (nuclear factor I B)
- ACTG2 (actin gamma 2, smooth muscle)
- RPL39L (ribosomal protein L39 like)
- ALDH1A3 (aldehyde dehydrogenase 1 family member A3)
- FEZ1 (fasciculation and elongation protein zeta 1)
- 1060P11.3
- WDR7 (WD repeat domain 7)
- SFRP1 (secreted frizzled related protein 1)
- CHRDL1 (chordin like 1)
- PDGFRA (platelet derived growth factor receptor alpha)
- SYNM (synemin)
- ARHGAP32 (Rho GTPase activating protein 32)
- ADH1B (alcohol dehydrogenase 1B (class I), beta polypeptide)
- MTSS1 (MTSS I-BAR domain containing 1)
- PAPSS2 (3'-phosphoadenosine 5'-phosphosulfate synthase 2)
- INSIG1 (insulin induced gene 1)
- SCYL3 (SCY1 like pseudokinase 3)
- TUSC3 (tumor suppressor candidate 3)
- AMIGO2 (adhesion molecule with Ig like domain 2)
- SEMA3C (semaphorin 3C)
- C7 (complement C7)
- DCLK1 (doublecortin like kinase 1)
- MT1M (metallothionein 1M)
- SERPINA3 (serpin family A member 3)
- EPS8 (EGFR pathway substrate 8, signaling adaptor)
- UBE2L6 (ubiquitin conjugating enzyme E2 L6)
- PTGIS (prostaglandin I2 synthase)
- DEPP1 (DEPP autophagy regulator 1)
- HMGCS1 (3-hydroxy-3-methylglutaryl-CoA synthase 1)

Decreased expression (18):
- ANXA3 (annexin A3)
- PMAIP1 (phorbol-12-myristate-13-acetate-induced protein 1)
- CASP10 (caspase 10)
- CXCL8 (C-X-C motif chemokine ligand 8)
- COL1A1 (collagen type I alpha 1 chain)
- TMEM176B (transmembrane protein 176B)
- SYBU (syntabulin)
- CEACAM6 (CEA cell adhesion molecule 6)
- CBR3 (carbonyl reductase 3)
- NREP (neuronal regeneration related protein)
- MAT2A (methionine adenosyltransferase 2A)
- KLF10 (KLF transcription factor 10)
- EGR2 (early growth response 2)
- DACH1 (dachshund family transcription factor 1)
- IMPA2 (inositol monophosphatase 2)
- COL5A1 (collagen type V alpha 1 chain)
- CD24 (CD24 molecule)
- SLC2A3 (solute carrier family 2 member 3)

Set: BRD-K68065987_MK-2206_LNCAP_3_h_3.33_um
